Silenced gene: RO60
Species: Homo sapiens
Database: CM4AI KOLF21J CRISPRi Gene Perturbation Atlas, Harmonizome

Up-regulated genes (285):
SAMD15, EDN3, GABRA4, CIMIP2A, ALOX15B, HSPD1, ATP5MC3, AEBP1, SPMIP7, ACSL4, ERCC6, CBX5, INHBC, B3GNT9, H2BC3, LRTM3, ZNRD2, SCNN1G, PTP4A1, RAD17, PLCD4, APBB3, CETN3, TBC1D3L, SLC30A10,
HES3, ZNF862, UBE2F, NOTCH2NLB, SLC35D3, SLC9D1, IRGM, MAP1B, CCDC110, THRSP, NUCKS1, ELMOD2, ZNF831, OVCH2, SECISBP2L, ADAMTSL2, P2RX3, HGD, PHB1, HHIPL2, ROPN1L, ACER1, SERPINF1, PROC, THAP8,
ZNF835, TRPM8, ZSWIM1, NLRP14, PSKH2, RCOR2, CLEC4G, ONECUT3, ZNF285, SLC10A6, DDX53, FRK, RPLP0, G6PD, ZNF534, LILRB5, GOLM2, INSL3, PCDH8, WDR75, TMIGD2, EFCC1, OR2AT4, TMPRSS11D, CCL25,
CD28, RPS19, CDH2, SHE, TMPRSS6, SMURF1, UBE2E1, CTRB1, AZGP1, OPRL1, PTPRC, CCN5, ADAMTSL5, PTK7, GPRC6A, PAPSS1, DNAJB1, ROPN1, MOGAT3, TGM1, EFCAB12, ZNF230, RRAD, PIGG, PALMD,
SLC35G6, UBE2E2, IER5L, PEAR1, CHMP7, GLT6D1, SOX14, COL6A5, MS4A3, ZBED11, C1QTNF2, CDCP2, C11orf96, DMRT1, PCBD1, CSNK2A2IP, TTC21A, PLET1, COX8C, CCDC121, PACRG, ARGLU1, SMIM22, TFAP2B, ALOXE3,
GFY, RPS6KA4, LY96, DDX18, PTK6, TBX22, NOC3L, BTBD18, MYBBP1A, CLN6, PFKFB1, CDHR2, SUPT20HL1, CLIC5, GALNT15, RAB2A, ARPC5L, ODAD1, ITGB1BP1, TEX101, SPATA17, ISLR, APOA1, TNR, PTPN11,
ALDH1A1, G2E3, TREML2, LENEP, C19orf12, DPH7, SHISA7, AGAP2, NAGLU, ESCO2, MOSPD3, SFXN4, ENTPD4, CAMK2A, NGB, RBMX2, IHO1, LHFPL7, ROM1, OR5A1, ADH1A, SEMA3G, KLHL22, HMX1, SLC25A3,
APOB, GH2, TMEM132E, ARRDC4, KCNE2, CIMIP7, TMEM121, PSMA4, ZIC4, ZC3H12D, PGR, CKAP5, TSNAXIP1, CCDC196, ARRDC3, CSTL1, MYL6B, VSIR, C2CD4A, SNRPF, SEC14L1, HNF1B, PCDHGA3, GJB3, NUPR1,
KRT17, METAP1, SULT1A4, TBCB, ZPBP, IFIT2, HLA-DOB, SAXO5, CSF1R, KCNA7, RAD52, HSPB6, ZCWPW2, ZNF365, WDR97, URI1, UHMK1, ISL1, PRRT4, HCRT, TPBGL, HSD11B1L, BCAT1, BTK, GCNT3,
ZMYND15, RNF17, TMPRSS15, NSUN6, CYP27B1, ATP5F1E, CITED1, GCSAM, COX7C, RPP25, NPIPB6, HSD17B7, TDRD10, RBKS, MUC1, NUFIP1, TMEM31, PMAIP1, CYBB, SPIN1, CSNK2B, AKR1B1, UBL5, PAN2, ENTPD5,
MAGOHB, ASIC3, NDST4, MTRFR, BCO1, GFI1, OLAH, LRRC73, PSMA7, NMUR1, MS4A5, GPR149, TSKS, GPR62, STXBP4, NUP54, TMEM100, ZAR1L, GDPD3, GPR61, LIMS3, CA1, BORCS5, SMIM26, CLPSL1,
H4C15, MPHOSPH9, MS4A1, ITPR2, SLC39A4, PPP1R14C, OAZ3, ORM2, IL4I1, DEK
